CREB1 (DataSet_01_274)
Homo sapiens, KnockTF

Method: differential expression after knockdown or knockout of a transcription factor or cofactor; direction is not given

Most changed genes, in the source's order (500):
DYNLRB1, PHGDH, HBA2, DCTPP1, PRDX3, GBP2, GPT2, FAM43A, USP38, VPS37C, TXNDC12, CSTB, STAP1, ARPC1A, TK1, PIMREG, HMMR, RFC3, DNTT, LYAR, PSAT1, METAP2, SLC33A2, EVI5L, MED20,
MKNK2, ENPP2, RAB8B, ZCCHC9, FEN1, POLA1, MBNL1, RPUSD4, RNF44, LY96, MRPL52, CROT, NUCLEOLIN, PDLIM7, TTYH3, ITGA5, PIP4K2A, MAP6D1, JUND, TCTN1, CDCA8, SIDT2, MYC, RPPH1, VPS37B,
JUN, NR2F6, TOP2A, DLAT, HBEGF, MSRB2, IDH1, CCDC92, FKBP5, SEC22B, FKBP11, ATP6V0D1, BRIX1, MAD2L1, ATP6V1A, RAG1, HNRNPA0, RDH11, COPS7A, MCM10, LAMC1, PPP1R16B, DNAJB1, GZMA, PBK,
ARID3A, RERE, PIP5K1C, GZMK, PRKCZ, CHCHD10, EIF2S1, CXXC5, SLC2A3, ARID5B, PLPBP, S1PR4, RPRD1A, ZFP36, SERBP1, BTBD6, RGS16, CBX6, TSPAN8, BTG2, SPRY2, CRADD, GAS7, EMC6, NCF4,
MBD6, GPM6B, ARHGAP1, SLC7A5, MORF4L1, LOC400027, IDH2, MCM5, PPME1, CPS1, ZNF362, QSOX2, CRK, JOSD1, GLG1, RGS2, RBM38, RUSC1, YPEL5, RRP1B, VWCE, PTBP3, IDH3A, LMNB2, AURKA,
TUBB, TFRC, ZBTB4, TADA2B, SWAP70, PTMA, MT1F, RAP2A, AP3M1, PAFAH1B1, NIPSNAP2, CD72, TMED4, TNFRSF1B, BCAT2, PTTG1IP, ATP6V1G2, TRIM8, COG2, HMGCS1, DESI1, NEMP1, ASH2L, SPINK4, SLC25A29,
WIPI1, LIPA, HDC, RAB22A, PDXDC1, CENPU, PTPRF, SNORD46, SPHK2, MST1, NSG1, MME, CSRP2, TSPAN31, LOC147727, ULK1, ZNF296, PPM1M, EPN1, MYLIP, FBXL18, RRM2, CD53, TCEAL9, MCM4,
SNX27, STK36, EIF3J, WBP2, MAPK3, CDKN2D, NBN, CEP55, SUSD3, TGIF2, ENO3, KLF2, ADPRS, KCTD20, SSB, PCMTD2, PRPS1, HSDL2, ZNF207, QPRT, CHURC1, AUTS2, PACSIN2, ARMC1, GSE1,
PSME3, ID2, APIP, NUSAP1, DUT, CDCA7L, SLC16A10, TRIP13, LRRC41, BIRC5, GNB1, CHAF1B, TSPAN9, KCNJ2, RRAGA, UBE2V2, LSM12, HSPA9, SCD, XPO5, SPDL1, CNOT9, GLIPR2, BTBD2, ATOX1,
MCM7, LOC550643, TTF2, MOAP1, TM9SF2, DLGAP5, COL5A1, MAEA, FAM117B, CKS1B, MLH1, JPT2, PEDS1, SH2B3, ADIPOR1, SPTLC3, AARS2, CLNS1A, MEF2D, ZNF467, DNAJB2, SMAP2, RABGAP1L, TOB1, PRR14,
CAND1, CDT1, MED30, AP1S1, DDAH2, NPC1, MKRN2, COPS3, NICN1, NOC3L, PIGB, MXD4, KDM5B, MRPS34, SIX5, SEMA4D, MAP3K7, XRCC5, UBE2J1, NUP160, SLC25A19, BRI3BP, PIK3R2, SLC12A9, EPDR1,
CKAP2, UBE2C, ADGRE2, CCDC88C, DCP2, WDR75, DYNLT1, PM20D2, TRAPPC6A, FGD3, CDCA7, GINS4, UNG, ZNF319, GINS2, RHEB, SOCS2, KLHL8, NCAPG, TRAPPC1, NOP16, H1-0, CD69, STX3, CRTC3,
ARHGAP19, TNF, RBM23, TMEM181, ZSCAN18, TFDP1, ZBED5, PITPNB, RAB21, STX6, MTHFD2, CHST7, DDX21, TAF15, TOMM70, ZNF22, PDGFRB, MTHFD1L, DSCC1, LOC148413, NLRX1, ITGB3BP, TSPAN13, DICER1-AS1, DDN,
PIM1, GFM1, UHRF1, PTPN6, RABAC1, MTMR4, VPS26A, ZBTB45, SLC35F2, TAGLN2, WDR70, HIGD2A, XPR1, GARIN5A, FAR1, MAPKAPK3, ZBTB22, RAB3GAP1, KLHL24, HJURP, FLJ16779, CLEC14A, TTLL12, OCEL1, POLR3C,
GOLT1B, SORL1, NUDT3, NR1H2, LPXN, SNRPD1, YWHAZ, TADA3, HNRNPA1, SLK, MSX1, POLE2, ASB13, CDCA3, SPRYD4, DUSP22, PEA15, PIAS4, JUP, LAPTM5, ITGB1, STAMBP, ELAC2, RAB10, HCLS1,
TP53INP1, KPNA3, WDR13, PAN3, STAT2, ITM2B, PARP15, SLC4A7, MCM6, PPT1, UBXN4, DENND6B, THOC6, ATP6V1B2, PPP1R14A, RRP9, MAST3, TOMM20, SLBP, RCN1, TMED10, KCTD10, PRKAR1A, MICAL1, GLUD1,
KPNB1, NCKAP1L, ATAD2, ATAD3A, TTC1, ATOSB, SRPK1, NCAPG2, HSPH1, HLTF, NIBAN3, ARHGDIA, LYN, CYTH2, TBC1D13, MCUR1, NCSTN, RAB7A, NXT1, STK35, IFI44, TRPT1, GHDC, CD163L1, ABHD16A,
NOP56, MBP, WDFY4, GADD45B, AMD1, PLD6, LOC338758, TPX2, ARL6IP5, PLS1, HIRIP3, DEPDC1B, IPO5, BSCL2, RNU11, WDR37, LAMB4, SRPRB, ZFYVE21, POLA2, MTPN, PHF19, PNPLA6, CHMP3, SMUG1,
P2RX1, RECQL4, MTR, MLEC, RBSN, ENO1, BARD1, SHPK, ELOVL5, LOC286367, CANT1, STX8, MAP4K2, DUSP1, NFKBIZ, PDE12, DENND3, NKAIN4, ERGIC3, CASC3, MUM1, TYMS, ALOX5, NEK6, RPL29,
RASAL3, M6PR, KLF13, BUB1, RAD54L, HMGA1, SNX17, F12, ELOVL6, CDKN1B, TAF5, ARL2, TIPIN, KHSRP, CCT2, GPATCH4, APCDD1, APOBEC3G, ANKRA2, HRK, DCBLD2, DNMT1, RNF41, IFI6, AHSA2P
